Gene list: AKT1_knockdown_141_GSE31912
Species: Homo sapiens
Database: Enrichr library Kinase Perturbations from GEO
Study: GSE31912
Set type: genes differentially expressed after knockdown, knockout, mutation or overexpression of the named gene
Resource: http://www.ncbi.nlm.nih.gov/geo/

Up-regulated or higher (300):
STK38, SRP72, DIS3, SAMD12, HCG18, VSIG10, LOC729732, PSMF1, SLC2A13, MSL2, PIGX, RPS20, VIRMA, LUM, ENAH, ZNF814, MTMR9, LINC00558, DCAF10, KRT18, RDH13, KRAS, LMOD3, MAP3K9, ARL8B,
MED31, ARMCX5, CENPF, ADARB1, RNF13, FASTKD2, TXNDC15, HIVEP1, LTN1, RPL27, PSME4, ALS2, PAGE1, DOCK7, CER1, NME6, ARID3B, TBX20, RILPL1, CUTC, SMC5, ANXA3, POGLUT1, TUBGCP4, ZSCAN29,
MRPL32, CADM2, SLC22A13, STIM2, SLCO1B1, KIF13A, MOSPD2, LACTB, UBE2G1, RRN3P3, SON, ERH, DAZAP1, TASP1, PPT1, MED6, TRMT11, ANAPC10, GEMIN8, PPP2R3C, SHMT1, ZNF252P, ARID4B, SYCE3, SPAG9,
AFAP1, THOC2, CAMSAP1, ZBTB35, RUNDC1, CHD9, NSUN7, PHKA2, VWDE, CD276, LOC643711, UFL1, EMSY, ACBD5, COLEC11, PLEKHB2, TLR3, XPO4, HARS1, RADX, PGM2, PDE8A, MTR, NUTM2B-AS1, WDR82,
SAP30L-AS1, SNX25, RESF1, ZBTB10, SBNO1, CDC16, ZNF880, VPS53, SLC25A17, LONRF1, HEATR1, C1orf216, PEAK1, MRPL3, ADSS2, ST7-AS2, CMTM4, CASC2, ZNF551, KARS1, ESCO2, MTF1, FBXW8, MMADHC, DIS3L2,
CHRNA5, PLEKHA8P1, FBXW2, BLZF1, FTL, GAPVD1, LINC01352, UEVLD, MTPAP, TAF1B, KCNH5, NEK3, ZNF542P, NCBP3, NFATC2IP, SOS1, CRIM1, SEC14L1, WARS2, KLHL5, PSMC2, NSD3, TNKS, SFPQ, GAS2,
LOC389906, RNF2, HERC2, HCCS, STS, MIR570HG, KIF1C, RBM33, PIK3C3, LOC284561, TXNDC9, SNRPB2, CNOT7, C7orf57, ECHDC2, MAP3K12, PIK3C2B, CELF1, CIAO1, OTULIN, OIP5-AS1, LPIN2, NFX1, LOC100506667, ABHD3,
ITPR2, MAGEB6, FLVCR1, TNFAIP1, HNRNPD, SEMG2, SENP6, SAMD8, LRRC57, TADA2B, LINC01500, RSF1, USF3, MED24, PTPN14, PTGR3, CD24, SPZ1, METTL1, TXNL1, NDEL1, SLC25A46, FAM3C, RBBP6, IBTK,
QRSL1, BPTF, GNL3, MTMR2, EXOSC6, VAPA, DCAF4L2, ZNF212, TOMM70, UGT2B4, AGBL5, QSOX2, ZMYM5, MRM2, DCAF4L1, KIAA1191, CCDC88C, ZNF682, YIF1A, CPM, PPARA, LINC00102, ZCCHC17, UBE3A, LINC01242,
CCAR1, UBR3, GRSF1, TMEM33, RPS18, KRIT1, NAA35, CDS1, TBC1D22A-AS1, LGALS8, KIAA1586, CD47, CBLL2, TCAIM, LBR, RASAL2, PLEKHA8, TMEM65, ATP11A-AS1, CNOT4, LOC285812, CASK, SREK1, MRTFA, ERICH1,
ITGA2, POU2F3, POMZP3, ZNF100, MYOM1, PRKAA1, TM9SF1, KIF21A, PAGR1, CC2D1B, PAWR, RHOT1, TEX10, SLC25A22, PAPOLA, PREP, ESYT2, ST6GALNAC5, DROSHA, ZFYVE21, FBXW7, FGFR1, TIMM17A, PRIMA1, FGD4,
ZNF829, CAPN7, OBSL1, SLC25A51, HDDC2, PUDP, GPRASP3, SLC35G1, BRAF, ADAT1, KCMF1, LOC101928388, NOL4L, GFM1, GLIPR1L1, CDK19, ANO6, RBSN, PHTF2, SLC25A3, DEUP1, INO80, KRT24, HSD17B12, KMT2A

Down-regulated or lower (300):
A2ML1, ABCC6, ADAD1, ADAM20, ADAMTS9-AS2, ADGRG4, AIF1, AKAP12, AKAP14, ALOX15B, AMZ1, ANKRD44, APBB1, APCDD1L-DT, ARAP2, ARHGAP28, ARHGEF12, ARL9, ARSL, ART5, ASMTL-AS1, ATP10A, ATP10D, AURKC, BAIAP3,
BEST3, BIN1, BNC2, C1orf105, C1orf115, C22orf15, CACNA1E, CACNA1S, CADPS, CALD1, CASP10, CBY3, CCDC110, CCDC169, CCDC181, CCN3, CD300LB, CDC14A, CDC14B, CEACAM4, CEACAM7, CETN1, CFAP91, CHST5, CLCN4,
CLPS, CNGB3, CNTLN, CNTN1, COL1A1, COL4A4, CPED1, CRAMP1, CRMA, CSMD2, CST13P, CXCR1, CXorf65, CYLC1, CYP2U1, CYP3A7, DEFA5, DEFB118, DEFB119, DHRS9, DKFZP547L112, DMTN, DNAJB13, DNM1P41, DRD2,
ECEL1, EGFLAM-AS2, EHD2, ETS1, ETV5, FAM124A, FAM13A, FAM170B-AS1, FAXC, FBLN1, FCRL2, FGD2, FHAD1, FNDC9, FOLH1, FOXP2, FRRS1L, GABRA4, GABRA6, GAD2, GBP6, GCM1, GDF3, GIMAP1, GJB4,
GLRB, GNG4, GP1BA, GPR15LG, HHIP, HMGN2P46, HNF4A, HOATZ, HOXB6, HOXC8, IGF2BP3, IGFBP7-AS1, IGKV1-5, IGLV1-40, IL17F, INSC, IPCEF1, IRAG2, KCNB1, KCNE2, KCNK7, KIAA1654, KIR2DS1, KRT32, KRTAP1-5,
LAIR1, LARGE-AS1, LGALS4, LILRA6, LINC00161, LINC00460, LINC00523, LINC00851, LINC01260, LINC01350, LINC01561, LOC100128185, LOC100130264, LOC100289333, LOC100506071, LOC100507065, LOC100507351, LOC100630918, LOC101927273, LOC101927310, LOC101927411, LOC101927416, LOC101927478, LOC101928043, LOC101928525,
LOC101929073, LOC101929441, LOC145845, LOC200830, LOC253573, LOC283693, LOC284080, LOC285889, LOC388456, LOC389199, LOC440028, LOC643201, LOC646241, LOC653602, LOC728099, LRRC34, LRRFIP2, LY6D, MAMDC2-AS1, MAPK12, MARK1, MIR99AHG, MMP2, MN1, MROH7,
MS4A7, MTMR7, MTSS1, MYH7, MYRIP, N4BP2L1, NAP1L4, NCF4, NLRP5, NOSTRIN, NPR2, NPY2R, NR6A1, NTM, NTRK3, OAZ1, ODAM, OMD, OR1G1, OR1I1, OSBPL6, OTUD7A, P2RY12, PAPPA2, PARD3B,
PATE1, PAX8, PBX4, PCDH11Y, PCDH17, PCDH20, PCDHGB7, PCK1, PCSK4, PIANP, PITRM1-AS1, PLA2G12B, PLA2R1, PLCD1, PNLIPRP2, PNMA3, POLR1HASP, POM121L12, POSTN, POU6F2, PRKCQ, PRSS33, PTGDS, PTH2, PTPN22,
RAB1A, RAB30-DT, RAB3C, RBMS3, RGS13, RHOXF1, RNPS1, RORA, RRS1-DT, SALL3, SCN9A, SCRG1, SERP2, SH2D1B, SH3PXD2A-AS1, SH3RF2, SHROOM4, SIRPB1, SLC22A23, SLC23A3, SLC39A9, SLC43A3, SLC4A10, SLC6A4, SLC7A3,
SLC7A4, SLIT1, SMCP, SMIM10, SNCAIP, SNX32, SOHLH2, SPATA16, SPN, SST, STK32A, STKLD1, STRC, SV2C, SYN2, TCEANC2, TCF20, TEX41, TF, THEM5, THRSP, TIPARP-AS1, TLL2, TLR10, TMCO5A,
TMEM105, TMEM132D, TMEM74, TNFSF8, TNMD, TNR, TRAF1, TRHR, TRIM2, TSHZ2, TTC23L, TUB, TUBB1, TYRO3P, TYSND1, UCN3, WWP2, XAGE-4, ZEB1, ZEB2, ZNF425, ZNF660, ZNF80, ZSCAN10, ZSCAN12P1
